Set: BRD-K30707190_PNU 74654_PC3_24.0_h_80.0_um
Species: Homo sapiens
Database: Harmonizome dataset LINCS L1000 CMAP Signatures of Differentially Expressed Genes for Small Molecules
Set type: small molecule perturbation
Association: gene-small molecule associations by differential expression of gene following small molecule perturbation
Measurement: gene expression by L1000 assay

Increased expression (87):
- STC2 (stanniocalcin 2)
- YARS1 (tyrosyl-tRNA synthetase 1)
- PLA2G4A (phospholipase A2 group IVA)
- NDRG1 (N-myc downstream regulated 1)
- S100P (S100 calcium binding protein P)
- PCK2 (phosphoenolpyruvate carboxykinase 2, mitochondrial)
- CEACAM6 (CEA cell adhesion molecule 6)
- SLC3A2 (solute carrier family 3 member 2)
- PDZK1IP1 (PDZK1 interacting protein 1)
- IER5 (immediate early response 5)
- ASNS (asparagine synthetase (glutamine-hydrolyzing))
- MYH9 (myosin heavy chain 9)
- FBN2 (fibrillin 2)
- CSNK1E (casein kinase 1 epsilon)
- LOX (lysyl oxidase)
- MKNK2 (MAPK interacting serine/threonine kinase 2)
- ARHGEF2 (Rho/Rac guanine nucleotide exchange factor 2)
- LOXL2 (lysyl oxidase like 2)
- DAAM2 (dishevelled associated activator of morphogenesis 2)
- CA2 (carbonic anhydrase 2)
- MUC5B (mucin 5B, oligomeric mucus/gel-forming)
- HMOX1 (heme oxygenase 1)
- RNASE1 (ribonuclease A family member 1, pancreatic)
- TOX3 (TOX high mobility group box family member 3)
- IL7R (interleukin 7 receptor)
- PLK1 (polo like kinase 1)
- DDIT3 (DNA damage inducible transcript 3)
- LCN2 (lipocalin 2)
- KLF5 (KLF transcription factor 5)
- SLC39A8 (solute carrier family 39 member 8)
- PTP4A1 (protein tyrosine phosphatase 4A1)
- EZR (ezrin)
- SHMT2 (serine hydroxymethyltransferase 2)
- AARS1 (alanyl-tRNA synthetase 1)
- SLC16A3 (solute carrier family 16 member 3)
- MGLL (monoglyceride lipase)
- WARS1 (tryptophanyl-tRNA synthetase 1)
- FSTL1 (follistatin like 1)
- SEL1L3 (SEL1L family member 3)
- NUPR1 (nuclear protein 1, transcriptional regulator)
- GOLGA8H (golgin A8 family member H)
- 1060P11.3
- CBS (cystathionine beta-synthase)
- NT5E (5'-nucleotidase ecto)
- FZD5 (frizzled class receptor 5)
- ATF4 (activating transcription factor 4)
- UPP1 (uridine phosphorylase 1)
- KLK10 (kallikrein related peptidase 10)
- SCUBE2 (signal peptide, CUB domain and EGF like domain containing 2)
- SLC7A11 (solute carrier family 7 member 11)
- SRGN (serglycin)
- PSAT1 (phosphoserine aminotransferase 1)
- SERINC5 (serine incorporator 5)
- JCHAIN (joining chain of multimeric IgA and IgM)
- ANXA3 (annexin A3)
- GARS1 (glycyl-tRNA synthetase 1)
- MMP1 (matrix metallopeptidase 1)
- PPARD (peroxisome proliferator activated receptor delta)
- PFKFB3 (6-phosphofructo-2-kinase/fructose-2,6-biphosphatase 3)
- ALAS1 (5'-aminolevulinate synthase 1)
- PHGDH (phosphoglycerate dehydrogenase)
- S100A12 (S100 calcium binding protein A12)
- CDKN1A (cyclin dependent kinase inhibitor 1A)
- MS4A3 (membrane spanning 4-domains A3)
- JUN (Jun proto-oncogene, AP-1 transcription factor subunit)
- CRISP3 (cysteine rich secretory protein 3)
- PMAIP1 (phorbol-12-myristate-13-acetate-induced protein 1)
- LIMCH1 (LIM and calponin homology domains 1)
- ITPR3 (inositol 1,4,5-trisphosphate receptor type 3)
- KLF4 (KLF transcription factor 4)
- SLC7A1 (solute carrier family 7 member 1)
- DDIT4 (DNA damage inducible transcript 4)
- GPM6B (glycoprotein M6B)
- SLAMF7 (SLAM family member 7)
- POSTN (periostin)
- PCK1 (phosphoenolpyruvate carboxykinase 1)
- WIF1 (Wnt inhibitory factor 1)
- SLC7A5 (solute carrier family 7 member 5)
- CEBPG (CCAAT enhancer binding protein gamma)
- CXCL3 (C-X-C motif chemokine ligand 3)
- COL9A2 (collagen type IX alpha 2 chain)
- CHAC1 (ChaC glutathione specific gamma-glutamylcyclotransferase 1)
- WSB1 (WD repeat and SOCS box containing 1)
- KDM7A (lysine demethylase 7A)
- IFRD1 (interferon related developmental regulator 1)
- SARS1 (seryl-tRNA synthetase 1)
- HSPA5 (heat shock protein family A (Hsp70) member 5)

Decreased expression (50):
- ABHD2 (abhydrolase domain containing 2, acylglycerol lipase)
- AKR1B10 (aldo-keto reductase family 1 member B10)
- AKR1C1 (aldo-keto reductase family 1 member C1)
- AKR1C2 (aldo-keto reductase family 1 member C2)
- ALDH3A2 (aldehyde dehydrogenase 3 family member A2)
- CDC25A (cell division cycle 25A)
- CDC7 (cell division cycle 7)
- CDK1 (cyclin dependent kinase 1)
- CLU (clusterin)
- DBI (diazepam binding inhibitor, acyl-CoA binding protein)
- DTL (denticleless E3 ubiquitin protein ligase adapter)
- ETV1 (ETS variant transcription factor 1)
- EXOSC4 (exosome component 4)
- FEN1 (flap structure-specific endonuclease 1)
- GINS1 (GINS complex subunit 1)
- HMGA2 (high mobility group AT-hook 2)
- HOXA10 (homeobox A10)
- HOXC6 (homeobox C6)
- HSPA1A (heat shock protein family A (Hsp70) member 1A)
- IGF1 (insulin like growth factor 1)
- KYNU (kynureninase)
- LGALS3BP (galectin 3 binding protein)
- LOC100505650
- MAOB (monoamine oxidase B)
- MCM2 (minichromosome maintenance complex component 2)
- MCM3 (minichromosome maintenance complex component 3)
- MCM6 (minichromosome maintenance complex component 6)
- MPO (myeloperoxidase)
- MRPL3 (mitochondrial ribosomal protein L3)
- MRPS30 (mitochondrial ribosomal protein S30)
- MSH6 (mutS homolog 6)
- PAIP1 (poly(A) binding protein interacting protein 1)
- PCLAF (PCNA clamp associated factor)
- PCNA (proliferating cell nuclear antigen)
- PPIF (peptidylprolyl isomerase F)
- RPA3 (replication protein A3)
- RRM2 (ribonucleotide reductase regulatory subunit M2)
- SELENOP (selenoprotein P)
- SFRP1 (secreted frizzled related protein 1)
- SKP2 (S-phase kinase associated protein 2)
- SLC27A2 (solute carrier family 27 member 2)
- SMAD1 (SMAD family member 1)
- SNRPD1 (small nuclear ribonucleoprotein D1 polypeptide)
- SVIL (supervillin)
- TM2D3 (TM2 domain containing 3)
- TM4SF1 (transmembrane 4 L six family member 1)
- TMEM131L (transmembrane 131 like)
- TOMM70 (translocase of outer mitochondrial membrane 70)
- TOP2A (DNA topoisomerase II alpha)
- UNG (uracil DNA glycosylase)
